Set: BRD-K57080016_selumetinib_A375_24_h_3.33_um
Species: Homo sapiens
Database: Harmonizome dataset LINCS L1000 CMAP Signatures of Differentially Expressed Genes for Small Molecules
Set type: small molecule perturbation
Association: gene-small molecule associations by differential expression of gene following small molecule perturbation
Measurement: gene expression by L1000 assay

Increased expression (191):
MYL9, GLUL, OBSL1, IFIT1, BBS1, PRUNE2, SULT1A1, ABAT, RARRES2, GPRC5B, CCNG2, AOPEP, MEF2C, PLPP1, TPM2, NEU1, ALDH1A1, ADIRF, PNRC1, CYFIP2, SELENBP1, RETREG1, NPEPL1, CPQ, CAPN1,
OLFM4, RABAC1, PLEKHB1, FOXO4, MYLK, PBX1, POLD4, SOX4, ST6GALNAC2, TXNIP, BTG1, TRIM22, NRCAM, EPHA3, KRT15, EFNA1, PLAAT4, C1RL, DCN, PYCARD, TTC39A, SCPEP1, NCK2, PHYH, GSTM3,
C1R, CEACAM5, SH3YL1, COL18A1, IGFBP5, DECR1, GULP1, RPS27L, BST2, TMEM135, CDKN1A, CFB, BTG2, SYNE2, PYGL, HLA-E, OSR2, PFN2, CCN3, NUPR1, SOX2, PPIC, SERPINF1, JUN, TM7SF2,
MSRB2, H2BC5, TPP1, CFD, H2AC6, LIMK2, ORAI3, FDXR, AHNAK2, CELF2, VAV3, ALDH3A2, PDCD4, GAS1, TNFSF10, VAMP1, SELENOP, HCFC1R1, LTBP3, TPPP3, MUC1, PDGFD, KLHL24, ATP1B1, BLNK,
DES, NFKBIA, PCP4, CNN1, BEX1, OSBPL9, BDH2, GPM6B, CLU, EPHX1, PBXIP1, SULT1A2, PBLD, ANXA4, COBLL1, GSTA1, TAGLN, MAGED2, CRYAB, ARL6IP5, SIDT2, CDKN1C, CES2, PFKL, ACTG2,
CBLB, SLC6A8, EFEMP1, ANXA9, CCND2, RBKS, HMGN3, MTSS1, SH3BGRL, ALDOC, DNAJB2, PLAGL1, RPL31, REEP1, GSTA4, NCAM1, SPAG4, MAF, PIR, PROM1, NEAT1, TRIM2, PLAAT3, 1060P11.3, COL14A1,
NFIL3, CAPN3, SORBS2, IGFBP6, SPATA20, ATF3, METRN, SCRG1, YPEL5, ARMCX2, TSC22D3, TOX3, GATA6, TSPAN31, VCAM1, IRF9, JUP, FOSB, CRABP2, IFITM1, STON1, MVP, MINDY1, ISG15, LMBRD1,
CITED2, C14orf132, SLC3A1, DHRS1, DDR1, SULF1, PROS1, GSN, TPD52L1, MAFB, MATN2, ST6GAL1, BTBD3, PLN, PDGFC, ACKR3

Decreased expression (186):
ACTN1, ALDH1A3, AMD1, ANO1, ANP32E, APOBEC3B, AREG, ASF1B, ASPH, ASPM, ATAD2, AURKA, AURKB, BIRC5, BOP1, BRCA1, BUB1B, CCNA2, CCNB1, CCND1, CCNF, CDC25A, CDC45, CDC6, CDCA4,
CDK1, CDK2, CEMIP2, CENPA, CENPE, CENPF, CENPN, CENPU, CEP55, COL4A1, COL4A2, DBF4, DCBLD2, DDX21, DEPDC1, DKK1, DLGAP5, DOCK4, DSCC1, DTL, DUSP4, DUSP5, DUSP6, ECT2, EIF4E,
ELK3, ENC1, EPHA2, ETV1, ETV4, ETV5, EXO1, FABP5, FANCI, FASN, FEN1, FJX1, FOSL1, FOXM1, GAL, GALNT6, GINS1, GINS2, GPRC5A, GTPBP4, GTSE1, H2AZ1, HBEGF, HELLS, HJURP,
HMGA1, HMGA2, HMGB2, HSP90AA1, HSPA8, HSPH1, IER3, IGFBP3, INHBA, ITGA6, ITGB5, KIF11, KIF14, KIF15, KIF18B, KRT18, KRT7, LIF, LIG1, LMNB1, LMNB2, LPL, MAD2L1, MAFF, MCM10,
MCM2, MCM3, MCM4, MCM7, MELK, MGLL, MICAL2, MKI67, MMP1, MRTO4, MSH2, MTHFD2, MYBL1, MYBL2, MYC, NBL1, NCAPG, NCAPG2, NEIL3, NET1, NLRP2, NOLC1, NOP16, NRGN, NT5E,
NUP205, PAICS, PBK, PCLAF, PHLDA1, PHLDA2, PLAT, PLAU, PLAUR, PLEK2, PMAIP1, PNP, POLE2, POLR1G, PPAT, PRPF4, RAD51, RFC2, RFC3, RRM1, RRM2, RRS1, S100A9, SEH1L, SFRP1,
SH2B3, SHCBP1, SLC20A1, SLC39A8, SPARCL1, SPC25, SPRED2, SPRY2, SPRY4, SPTAN1, SRGN, SRSF7, STX1A, SUV39H1, TACC3, TESC, TFPI2, TIPIN, TK1, TM4SF1, TMEM158, TMPO, TOP1, TOP2A, TPM4,
TPX2, TRIP13, TSPAN5, TSR1, UBE2C, UCK2, UPP1, WWC1, YKT6, YRDC, ZWINT
